Organism: Homo sapiens
Source: CM4AI KOLF21J CRISPRi Gene Perturbation Atlas, Harmonizome

Up-regulated genes (232):
AADACL4, ABHD2, ACOT12, ACSL5, ACSM4, ACTL10, ADAMTSL5, ADGRG3, ADGRG7, ADRA1B, AFM, AKR1C2, ALG10B, ANKK1, AP5Z1, ARL10, ARL14EPL, ART3, ASB5, ATRAID, B4GALNT2, BNC1, BPIFB1, BRICD5, C17orf113,
C1orf232, C3orf52, C8orf33, CALHM5, CALML6, CAPN9, CCDC17, CCDC187, CD8A, CD99L2, CDCP2, CDH15, CELA2A, CEP152, CERS2, CH25H, CHRM4, CIMIP7, CLDN14, CLDN16, CLDN2, CLDN34, CLEC19A, CLRN2, CNTN6,
CPB1, CPB2, CSRP3, CXCL13, CYP2B6, CYP2W1, DEFB107B, DNAAF1, DNAAF19, DNAH2, DNAJC5G, DRC5, DRC7, DRD1, DRD5, EEF1A1, EOMES, ERLN, F2RL2, F8A2, FAM163A, FAM209A, FLRT3, FMO2, FOXD1,
FOXR1, GABRA3, GBX1, GCKR, GMNC, GNGT2, GNLY, GPR12, GPR18, GREM1, GSG1L, GSTT2B, GUCY2F, GUSB, HAPLN2, HDC, HES3, HGD, HHATL, HIGD2B, HIVEP3, HTR3E, IBSP, IGF1, IL12RB1,
IL21R, IL5, IMPG1, INA, IQCB1, IRGM, ISL2, ITGAL, ITK, KIAA1549L, KLK2, KRTAP13-4, LGR4, LGSN, LIPK, LMOD2, LRCOL1, LRRC26, LRRC73, LRRD1, LRRN4, LY6G6C, MAP1LC3C, MARVELD2, MC4R,
MEIS1, MISP, MPIG6B, MPP4, MSC, MYO1G, MYORG, MYZAP, MZB1, NEGR1, NHLH1, NIPSNAP1, NKPD1, NLRP5, NOD2, NOX3, NPIPA7, NPR3, NRN1, NT5C1B, NUPR1, OR2A1, OR52A5, OR6F1, OTOP2,
P2RX3, P2RX6, PADI4, PARVG, PAX3, PAX5, PCDH11X, PCDHB6, PCDHGA12, PCDHGB5, PDE3A, PDZD2, PGAP1, PGBDF, PHC1, PHOX2A, PITX3, PLA2G4C, PLA2G5, PLBD2, POLR3D, PPP1R36, PRH2, PRLHR, PRM1,
PRSS33, PRTN3, RAB40AL, RASA4B, RASD2, RFXANK, RGPD3, RIMBP2, ROPN1B, SAMD5, SCG2, SCIN, SLC12A6, SLC22A13, SLC41A3, SMIM42, SOX4, SPACA9, SPAM1, SPINT4, SPNS2, SREK1IP1, STRC, TAB2, TACSTD2,
TBX22, TECTA, TEF, TEX11, TLE4, TM9SF2, TMEM253, TMEM31, TMSB4X, TMT1B, TNR, TNS4, TRAM1L1, TRIM31, TSHZ1, TSKS, TTC22, TUBA4B, UPK3A, UROC1, USP51, USP9X, VWC2L, WDR55, WFDC10B,
WNT8B, XKR3, ZAR1, ZFP57, ZGLP1, ZNF648, ZNF98

Silenced gene: RBM47
